Organism: Mus musculus
Source: Enrichr library RNAseq Automatic GEO Signatures Mouse
Set type: genes differentially expressed between conditions of a GEO RNA-seq study

Up-regulated or higher (250):
1110002E22Rik, 1700009N14Rik, 4933427I04Rik, 5730507C01Rik, 9030624G23Rik, Acot9, Actg-ps1, Ankrd1, Ap2m1-ps, Arpc1b, Atp5pb-ps, Ccn2, Cdc34b, Ckb, Cks1brt, Cldn4, Col19a1, Cox5b-ps, Cox7c-ps1, Cyp2e1, Egr1, Egr2, Eif3s6-ps2, Eif5al3-ps, Erhrt-ps,
F3, Fbl-ps2, Fermt2, Fez2, Fhl3, Fos, Fthl17e, Ftl2-ps, Gadd45b, Gbp5, Gm10033, Gm10080, Gm10193, Gm10288, GM10491, Gm10705, Gm10774, GM11032, Gm11221, Gm11284, Gm11675, Gm11824, Gm11977, Gm12009, Gm12115,
Gm12168, Gm12174, Gm12176, Gm12222, Gm12244, Gm12245, Gm12263, Gm12420, Gm12444, Gm12503, Gm12816, Gm12892, Gm12901, Gm13077, Gm13268, Gm13340, Gm13408, Gm13456, Gm13623, Gm13712, Gm13736, Gm13772, Gm13809, Gm13889, Gm13988,
Gm14026, Gm14165, Gm14335, Gm14373, Gm14388, Gm14460, Gm14519, Gm14539, Gm15427, Gm15484, Gm15519, Gm15542, Gm15610, Gm15770, Gm15773, Gm16372, Gm16380, Gm16412, Gm16580, Gm17383, Gm17538, Gm1848, Gm18551, Gm18913, Gm19587,
Gm21596, Gm2810, Gm3508, Gm37102, Gm37201, Gm3724, Gm37601, Gm38247, Gm4149, Gm43442, Gm43960, Gm4462, Gm4734, Gm4742, Gm4751, Gm4875, Gm5075, Gm5459, Gm5511, Gm5530, Gm5539, Gm5551, Gm5564, Gm5575, Gm5620,
Gm5637, Gm5687, Gm5776, Gm5828, Gm5835, Gm5850, Gm5855, Gm5869, Gm5913, Gm6039, Gm6170, Gm6341, Gm6368, Gm6451, Gm6480, Gm6505, Gm6542, Gm6543, Gm6560, Gm6579, Gm6641, Gm6682, Gm6733, Gm6756, Gm6767,
Gm6798, Gm6808, Gm6916, Gm7125, Gm7180, Gm7251, Gm7290, Gm7367, Gm7658, Gm7808, Gm7809, Gm7832, Gm8010, Gm8036, Gm8099, Gm8146, Gm8337, Gm8420, Gm8494, Gm8515, Gm8675, Gm8719, Gm8750, Gm8778, Gm8865,
Gm8885, Gm8894, Gm8925, Gm9115, Gm9260, Gm9755, Gm9794, Gm9797, Gnat1, Gpi-ps, Gprc5a, Hspe1-ps6, Jun, Kif24, Ldhb-ps, Lhx6, Llph-ps1, Lmod1, Ltf, M6pr-ps, Mme, Mrpl27-ps, mt-Co1, Myadm, Myl12a,
Nppb, Nrg2, Or51ab3, Pakap, Ppbp, Ptgs2, Rab11fip5, Rasef, Rbm6-ps1, Rbpms, Rhox2a, RP23-179K7.3, RP23-284K1.5, RP23-74O12.6, Rpl10a-ps4, Rpl14-ps1, Rpl17-ps4, Rpl19-ps12, Rpl27a-ps4, Rpl29, Rpl35rt, Rpl36-ps3, Rpl39-ps1, Rpl7-ps8, Rplp0-ps1,
Rps12-ps5, Rps12l1, Rps19-ps1, Rps19-ps11, Rps19-ps2, Rps19-ps6, Rps8-ps5, Rpsa-ps12, Rtraf-ps, Serpina3h, Sertad4, Slc39a1-ps, Slco1a6, Taf9-ps, Me1, Tmt1a3, Tnfrsf12a, Trim16, Unc5b, Vgll3, Vmn2r55, Xaf1, Ypel5, Zfp488, Zfp575

Down-regulated or lower (250):
Hoxb9 Gtf2a1 Ppp2r3c Rpl15-ps2 Tmem150c Olig1 Fxyd2 Gsdme Zer1 Maneal Phip Coro7 Sbf1 Skap2 Hoxa7 Cd2bp2 Tmem47 Vash1 Sox3 H2bc13 H1f1 Golm1 Ezh2 Ptch1 Uhrf1
Wipf1 Flywch1 Cemip2 Asphd2 H2bc9 Stox2 Spice1 Ptpn20 Gcn1 Rasl10b Fgfr1 Tph1 Wnk3 Ccdc177 Arvcf Cadm1 Pum1 Polr2l Megf6 Rtn1 Olfm2 Prl8a1 Eme1 Igf2bp1 Ggt7
Msi1 Tenm4 Cracd Trf Aagab Dab1 H2bc18 Atp2b2 Elmo1 Tspan13 Pde7a Setd5 5830417I10Rik Nol4l Cep250 Cbx3 Kpnb1 Fbl Edaradd Dennd11 Nfasc Polr3a Tmem94 Snrnp200 Nup214
Brinp2 Gm13182 Tcf4 Adar 9430015G10Rik Wdr90 Cnnm3 Vstm2b Rragb Lmnb1 Adgrb1 Zmym4 Olfm1 Mmp17 Fasn Gm7816 Slc39a14 Chrna2 Clstn3 Sinhcaf Ckap5 Adcy1 Mfng Foxa1 Zswim5
Dnmt1 Dcp2 Ubfd1 Gpr153 Fer1l5 Doc2a Pnma8c Abhd14b D430041D05Rik Gm10286 2900026A02Rik Zfp462 Cdk5rap2 Sv2a Rpl7-ps9 Ptpru Syt7 E2f2 Bltp3a Sin3a Usp54 Ankrd45 H1f4 Satb1 Pgghg
Pold1 Hk3 Prss41 Caskin1 Mtor Hap1 Dtna Cad Csmd2 Ccdc88c Galc Inpp5f Prdm1 Hdac11 Hoxb8 Myo5c Prodh Nup188 Spg11 Gtf2i Fads1 Dcakd Gins2 Rassf2 Sp8
Fn3krp Cdh4 Mcm7 Cenpf Chga Cep97 Abca2 Ago1 Smarcc1 Spata13 Zc3h7b Rnf145 Kif7 P4htm Saxo6 Celsr1 Fignl2 Cacna2d2 Pcnx1 Tfap2a Arhgap39 Ddx39b Myo1b Cd69 Alms1
Celf1 Bak1 Prex1 Aspm Gm44821 Cdca7l Erc2 Ilf3 H1f5 Peli2 H1f3 Wasf1 Skida1 Msi2 Dll1 H4c6 Dgkz H3c6 Wdr76 Rimklb Tafa5 GM15662 Nup210 Gga3 Kcnma1
Lars2 Plekha8 Sox1 Ube3b Grip2 Cds2 Foxm1 Cbx5 Rbfox3 Srl Tcerg1l Lyst Rps6ka2 Sox21 Hoxb4 Ptpro Gm28042 Spout1 Tnrc6b Entrep2 Oprl1 Hcfc1 Erh Cntnap2 Ddi2
Rgl2 Atp13a2 Snx11 Igfbpl1 Mns1 Col18a1 Gm1972 Slc7a4 Mtrnr2l7 Dlg3 Ccnd1 Gm6344 Kmt2d Nsl1 Sfxn5 Hoxb6 Cdca7 Acvr1b Apeh Sec22c Sorl1 Klhl3 Scrn1 Ipo8 Ret

Gene set: Promoter-Proximal Ctcf Distal Enhancer-Dependent GSE94452 2
Study: GSE94452
